Gene list: Bromisovalum-250 mg/kg in Corn Oil-Rat-Liver-1d
Species: Rattus norvegicus
Database: Enrichr library DrugMatrix
Set type: genes differentially expressed in rat or human cells and tissues after a compound
Resource: https://ntp.niehs.nih.gov/drugmatrix/

Up-regulated or higher (284):
Sdf4, SULT1C1, Slc22a1, Trak1, Ak3, Marchf6, Aldh3a2, Cbs, Herpud1, Nlgn2, Pgcka1, Cdo1, Gclm, Slc38a2, UGT1A6, RGD1564906, Pnpla2, Ap2m1, Pdcd2, Rps11, Rab5if, Yipf1, Rad23b, Mrpl30, Rps15,
Psat1, Cltc, Tmem205, Sult1e1, Trappc13, C1qbp, Ube2j2, Mtarc2, Tmem150a, Hsd17b2, Emc3, Hprt1, Ephx1, Akr1c14, Acaa2, Stt3b, Top1, Baz1b, Vegfa, Ppp1cb, Rpl12, RGD1563521, Sar1b, Fabp1, Uba2,
Adora3, C2, C13h1orf115, Mdh2, Sdcbp, Pacsin2, Pcbp1, Map2k5, Sephs2, Pemt, Pbld1, Prdx4, Tnfrsf1a, Slc27a2, Tspan12, Rnf130, Rps3a, Glod5, Ak2, Scp2, Proc, Gclc, Tardbp, Pxmp2, Gpat4,
Nipsnap1, Tnfsf12, Nptxr, Sypl1, Gys2, Bag3, Timm13, Psma4, Mrps23, Plpp2, Xylb, Cstb, Ywhah, Ugp2, Glyatl2, Cops6, Tmt1a, Slc40a1, Rpl10, Cox7b, Hsd3b7, As3mt, Osbpl9, Bcap31, Isca2,
Clec4f, Aox1, Timm8a1, Nit2, Ggh, Cavin3, Acadl, Osgin1, Cdh17, Fbp1, Cmbl, Cyp3a23-3a1, Ctsl, Sod1, Akr1a1, Stat3, Use1, Serf2, Serping1, Hypk, Wbp1l, Tars1, Cox19, Prdx1, Ldhal1,
Dnaja2, Hdip1, Ece1, Retreg1, Tsen34, Smim14, Mat1a, Acadm, Mbl1, Cyp2e1, Cdv3l1, Snrpb, Azgp1, Serpina10, Spp2, Comtd1, Acox2, Yars1, Cd63, Dcxr, Tp53i13, Btf3, Uqcrc2, Cyp3a18, Acsm2,
Hspa8, Ubl3, Nqo1, Pold4, Clic2, Itih3, Eif4a1, Hacl1, C1qb, Reep6, Cnn3, Ugdh, Pgrmc1, Mtarc1, Plpbp, Asgr2, Upb1, Pkp2, Tgfbr1, Rdh16, Ttn, Dohh, Ppcs, G0s2, Rbbp7,
Ahcy, Sdc2, Kti12, Gstm1, Gsta3, Mrps35, Apoe, Isyna1, Atp6v1c1, Shfl, Sts, Pon1, Retsat, Vps29, Nop53, Fgf9, Minpp1, Cxxc5, Apoa1, Akr7a3, Nupr1, Ca3, Apoa2, Gstp1, Sorbs1, Adtrp,
Asns, Rpl23, Arl8b, Anapc11, Eif4ebp1, Cpt1a, Rreb1, Slc3a2, Decr1, Bri3, C7h8orf82, Prkd3, Zeb1, Tcp1, Csde1, Pecr, Naxd, Tmem176a, Creg1, Erlin1, Rpl10a, Psph, Diaph1, Popdc2, Cyp51,
Pfkfb1, Mrps33, Mogs, Abcb6, Lamtor2, Stbd1, Atp6ap2, Cyp2c6, Ttc1, Alad, Mrpl16, Plg, Bola1, Enpp2, Vtn, Tns1, Ammecr1l, Tacr1, Gadd45a, Nrbp2, Wdr12, Lrpprc, Cops4, Pxmp4, Hadh,
Cpt2, Apcs, Fmo1, Ugt2b15, Ccl6, Ctsf, Selenbp1, Selenop, Sft2d2, Lgals8, Cnppd1, Gsta2, Nipsnap3a, Mrpl43, Eef2, Rps8, Hadhb, Asgr1, Lamp2, Psme1, Pacc1, Exosc5, Fcgrt, Eif5, Ipo7,
Rbis, Jade1, Rps19, Adi1, Psme2, Prodh1, Cyb5a, Grpel1

Down-regulated or lower (316):
Pfdn1, Lypla1, Fabp7, Slc25a10, Ostf1, Asic3, Copz1, Serpina3c, Rida, Stmn1, Eci3, Hnrnpa1, Tat, Arhgef19, Slc6a12, Srd5a1, Orm1, Mgst1, HSD3B, Tmed7, Fth1, Mag, Serpind1, Sc5d, Ttc13,
Ppa1, Fetub, Mrfap1, Col14a1, Cops9, Cth, Sub1, Kcna2, Sdhb, Arap1, Cyp2c22, Bmal1, Tram1, Lipc, Ranbp9, Pon2, Csad, Etfb, Macrod1, Rpl35a, Abcc2, St3gal6, Plaat3, Cyp2c11, Furin,
Nedd8, Pdia3, Tmed2, Gusb, G6pc1, Comt, Sult2a1, Rps20, Psmb9, Acads, Lage3, Alb, Tpt1, Ghdc, Serp1, Mrps5, Hnrnpk, Cyp7a1, Cyp2a2, Pklr, Npc2, Insyn1, Ehhadh, Nit1, Dnajc15,
Rcl1, Id2, Otc, Dio1, Csrp1, Cp, Sds, Clpx, Baat, Hpn, Atp5po, Rpl21, Abi1, Prdx2, Slco1a1, Zfp36l1, Lcat, Bkgd, Me1, Txn1, Tmem254, Tsc22d1, Apoc1, Cela1, Tubb4b,
Lrpap1, Aldh6a1, Fbxo7, Fads2, Hal, Zmat2, Pdia5, Cyp1a2, Ang, Acss2, Pdia4, Ldha, Suclg1, Ndufv2, Ltap1, Cideb, Hmgcs1, Canx, Rpl6, Katnbl1, Cyp2f4, Cxcl12, Tmed9, Rdh11, Rps6,
Rnf19a, RGD1561181, Pgrmc2, Grhpr, Sert1, Calm2, Pyroxd2, Avpr1a, Abhd14b, Hsd17b6, Hacd2, Rcbtb2, Rbp1, Clcn1, Ier2, Sparc, Acly, Pnp, Txnip, Ibsp, Uso1, Psma5, Ephx2, Pgam1, Slc39a4,
Mcrip2, Chst10, Tent2, Nme2, Cdk1, Rai14, Prodh2, Enpp1, Srsf5, Mst1, Gc, Stard10, Igfbp3, Psmb3, Pgap6, Tprg1l, Atp5pb, Eef1g, Tln2, Nr1h4, Fbxo9, Ube2z, Col18a1, Adh1c, Eef1b2,
Ppp2r1b, Slc10a1, Tmbim6, Pnrc1, Rpl29, Adipor2, Sdhd, Cd302, Hspa5, Nsdhl, Pts, Pck1, Gk, Churc1, Stac3, Insig2, Thada, Slc39a8, Akap4, Erp29, Col4a1, Ctsc, Ubl4a, Psmb4, Sptbn1,
Idi1, RGD1565157, Dynlt3, Smpd1, Msmo1, Ndufb5, Amfr, Ccdc126, Acad8, Fasn, Ebp, Echs1, Rrp7a, Psmg1, Zc3h15-ps3, Prelid1, Rab38, Cpb2, Acta2, Atp5mc3, Dpys, Kynu, Trap1, Notch2, Bckdhb,
Itm2c, Manf, Smad5, Atp5mc2, Cdip1, Ddc, Gbe1, Pmvk, Napa, Dmgdh, Gucy1b2, Cebpa, Slc6a13, Agxt2, Enpp3, LOC302085, Cope, Bsg, Crem, Acox1, Phlda3, Tm4sf4, Cisd1, Fads1, C3,
LOC120101643, Slc25a20, Shmt2, Mvd, Gnmt, Swi5, Acsl1, Akr1d1, Lrp1, Mrps12, Sigmar1, Glul, Sumo3, Selenow, C9, Acsl3, Puf60, Psmc1, Wfdc2, Cdc42, P4hb, Cd74, Banf1, Crot, Aadac,
Nfe2l2, Rarres2, Rpl18, Pabir1, Pgk1, Ssr3, Plau, Tmed10, RT1-Da, Nrep, Mgat3, Hao2, Spcs3, Ankrd13c, Hp, Icam1, Gabarap, Atp5mc1, Sec22b, Bet1, Tnfrsf9, Mrpl15, Serpina3m, Ssx2ip, Tuba1b,
Hrg, Pfdn5, Egfr, Fmo5, Prph, Gnb1, Cfi, Vps51, Abcc6, Hnrnpm, Pkdcc, Fgb, Nt5e, Ctsh, Znrf1, Gldc
